Organism: Homo sapiens
Source: Enrichr library Sciplex Drug Perturbation Signatures 2025
Set type: genes differentially expressed after treatment with a drug or compound
Resource: https://jaspar.elixir.no/

Up-regulated or higher (500):
USP34, SLC5A11, SIPA1L3, LNX1, PTPRM, CD151, APLP2, CAPZB, GOLIM4, WWC1, VTA1, TMEM123, CYFIP2, DTD1, NCOA6, HMGCS1, PRAG1, TNFRSF1A, PPP3CA, EMP3, RBMS1, ZC3H3, ITGA3, TPM3, DSCAML1,
SP100, ACTN4, INPP4B, PON2, ADI1, KTN1, SMOX, RPL4, GRN, RTN4RL2, CRTAP, IGFBP4, ZMAT3, PAWR, KLF5, RNF217, YWHAB, FKRP, S100A11, NUBP2, TCP11L1, CD81, PRKX, TNFSF9, PCLO,
NAMPT, LHFPL2, AKR1B10, CELSR1, EXOC4, RPS3, RBM26, COX6C, TBC1D5, HSD17B12, MACF1, LMNA, AOPEP, TNS3, TAOK3, RUFY1, HHAT, EGFR, SPTBN1, WNT7B, SYT17, TM4SF1, PTDSS2, RFX3, CUX1,
ANXA1, LNPEP, PLA2G4A, NEDD9, RDH10, ST3GAL5, GRAMD1B, NR2F2, SEC31A, TKT, ATG9A, ATP5MF, UTRN, TMEM65, EPHX1, LRPAP1, RBM15, VIM, S100A6, CYB5B, TNRC18, IKBIP, R3HDM2, ACER2, HIPK3,
SLC35F5, HSPA4L, ACSL3, RAD9A, TRAM1, SEMA4G, B3GAT3, RPS12, DDB2, CLU, TLE5, PHF20, EPRS1, IFT81, SESN1, HOMER2, MVP, AQR, JARID2, FBXL20, ERC2, SRGAP1, DGKG, EHMT1, PPIB,
TNFRSF10B, RPS24, LRRC8A, TSNAX, SLC38A10, NEDD4, METTL15, THSD4, TMCC1, MDM2, MUC5AC, NACC2, CREB3L2, MICAL2, STIM1, PACS2, ITGB5, MDN1, MAP7, AHNAK2, PTGES2, B4GALT5, RBFOX3, RPL12, ALDH3B1,
ASAP1, FBXO16, KDM5B, MAN2A1, MYO1E, TM7SF3, TOM1L2, CALU, TMBIM4, PDE7B, MRPL37, PALLD, SNX2, TMBIM6, PAPPA, NT5E, DCAF12, SMARCA2, CAV1, ZMYND8, CDC50A, RAPGEF1, TP63, ITGA6, TSC22D4,
GALNT15, MPZL1, AGO3, CEACAM6, CD70, AGR2, ATP1B1, AKR1C3, MEGF8, RBMS2, NDUFA1, SLC2A6, LAMA5, FBN2, HNRNPLL, ABHD12, BLTP2, FBXO22, ATG13, ATP9B, PIP5K1A, UBL4A, FRS2, MMAB, FOSL2,
ANXA4, SLC39A11, KRT8, IGF2R, MGAT5, CAPNS1, SERPINE1, ZBTB20, SYT1, ZER1, TNFRSF10D, RARS2, PKD1L2, TNFRSF10A, PTP4A1, OSBPL10, IGSF11, UBXN6, TIMP2, P3H4, SRPK2, FAM120C, GTF2E2, CHST11, COL5A2,
CHD8, CPNE4, EIF3K, ALDH3A1, LGSN, ABTB3, CCNK, MBD5, HNF1B, MON2, HPGD, ANKRD28, ACLY, TAX1BP1, MAP3K14, GPX2, NRCAM, NEK7, CXCL5, DLGAP4, FEM1C, PAFAH1B2, RPLP0, KRT19, ASXL2,
B2M, GLRX3, NCOA7, GRIN2B, BLTP1, CPEB2, LURAP1L, FANCL, ST6GAL1, CNKSR3, VDAC2, TAF12, DTX2, PUM3, RPL23, ARHGAP18, LRRFIP1, PLEKHM1, SPECC1, PHB1, VARS1, RPS4X, SLC16A4, AP1S3, ZSCAN5A,
ARHGAP42, MAML3, RSU1, KMT2E, NCOR1, CDPF1, CDKL5, ATP6V0A1, SLC9A7, LRIG3, GPRC5A, RPS17, FARSA, SPATS2L, ATRX, IL6ST, DNM1, RFX7, JUP, TEAD1, SERINC5, ITGB1, DCAKD, UBR5, DUSP3,
GNG11, ADAR, ASCC3, NDUFAF6, DNAJC10, RPS19, PCYT1A, DSC3, KATNBL1, LY6E, SEC61A1, PTPRD, TGIF1, CEMIP2, LYPLA1, KRT18, BCL2L1, TNFAIP8, TGOLN2, HSD17B14, MTCL1, PTEN, PHF14, TACC2, APRT,
GCN1, IMMP2L, RBM47, CLIC1, FEZ2, LIMCH1, XPR1, TPD52L1, TNFSF15, ATXN7L1, LDHA, RPS21, RPL27, EPS8L2, RPL35, PRKCA, TMSB10, AXL, ALDH1A1, DSTN, BAX, GTF3A, NCKAP5, FGD4, PHLDA3,
SLC7A5, SASH1, SRSF9, FBXO36, GAPDH, TGM2, ELF3, H4C8, PPM1H, GMDS, BASP1, VEZT, CTSD, COXFA4, DLG1, ITGAV, SEMA3C, ITM2B, RPL37A, SOX6, BSG, ATOSA, RPL27A, ROCK2, ENO1,
MYOF, CEBPZOS, EPHA2, RPS15, ZNF45, MED12, MYO9B, DPY19L1, MYADM, MAGI3, MRPL41, SQLE, RPS2, SLC39A10, GLRX, ARMH3, PHLDB3, MRPS15, KDM5C, ITPKC, STRBP, FAT1, KRT7, AKAP9, XPC,
UBC, MGRN1, ITPR2, DDRGK1, MSI2, RPL30, DHCR7, CRBN, PROC, PTBP3, LRP10, ASAH1, F11R, SDC1, ANO6, LRRC23, PLEC, NDUFB4, FLNB, TAPBP, TMED5, GSK3B, CASTOR2, ADGRG6, ANXA2,
FADS2, PTPRJ, ARSD, QKI, RSRP1, HEXA, ACACB, FDXR, ITM2C, MCPH1, CSNK1G2, OPN3, M6PR, ERO1B, NRG1, ALCAM, RGS20, SHC1, FDFT1, FOCAD, TAF3, EPB41L4A, QARS1, MED14, EPHB4,
IRS1, SLC7A11, FAM107B, HEATR5A, EVA1C, SRGAP2, RDH11, KPNA1, EPB41L1, SCD, TSPAN14, PROCR, FBXL5, AKR1C1, SNX3, RTN4, GOLM2, HIF1A, XBP1, ST8SIA4, UBE2H, CALR, TMEM131, COL4A5, STOM,
ATP8B1, IL18, PRCC, MAML2, ARHGEF3, MRTFA, FLNA, ADAM9, LRRFIP2, GMCL1, PPP1R14B, SCPEP1, RNF10, PLCD3, DPP9, AAK1, ZNF280D, NCOA3, GLTP, MKLN1, COX6A1, ALDH7A1, KRT81, PKM, CHSY1

Down-regulated or lower (500):
HNRNPD CNTN1 ABCC3 PLEKHA7 BIRC6 TBCD AVL9 NCAPD2 FBXW7 RNF216 GAPVD1 FAF2 MISP NR1D2 ARHGEF10L NCOR2 XRN2 NCOA2 CCDC138 HP1BP3 RAD18 ARL6IP6 ATXN2L CPLANE1 LARP4B
ABCC2 MEGF9 TMEM87A RNASE12 CACNA2D1 SUPT16H HECTD1 CAND1 ERP44 LGR4 PLCB1 RNF34 SPPL2A ELF2 DYRK1A RALA RILPL1 CRK VKORC1L1 KANK1 PHGDH USP47 PRELID2 ABCC4 PRR11
PLEKHH2 NR4A1 TOP2A SPIDR DBF4 ASH1L CP PMEPA1 ARB2A HACD2 SRPK1 HELLS PICALM ARHGAP35 TTC17 MPHOSPH9 MYO9A PTPN12 STRN LUC7L3 WEE1 EZR COBL WDR33 IGFBP3
TBCK KANSL1 EZH2 POLK SGO2 ANKRD44 PECR PKP4 IPO9 MELK JMJD1C KNL1 APBB2 GCLC SHANK2 TP53 FANCI LCLAT1 TAOK1 RARRES1 SRRM2 ATXN3 IGF1R KDM5A SUPT6H
ZSWIM5 SF3B3 BRD4 QRICH1 KIF23 LLGL2 PDGFD SMC1A DIP2B SMAD3 PCDHB16 ZNRF3 PLEKHA6 SMURF2 ATAD2 GATAD2A TUBB H4C3 CDK13 ZNF43 SSH1 TBC1D8 CCNYL1 RALGAPA1 PHIP
MTUS1 LRIF1 TNRC6B TPM4 ASXL1 PRRC2B CEP55 KIF16B SYNE2 CAPRIN1 NAA15 SHTN1 DHX9 DNA2 CEP290 SKA2 BAZ1B FGD6 RC3H1 PPP2R2A MSH3 RRBP1 AP2B1 IQGAP2 VPS35
ELOF1 BOD1L1 KDM3B MED13L NUP210 PPP1R9A GCLM PAN3 TRIO PTPRA RPL8 NUCKS1 PCDH9 CNTLN REEP3 DGKD NR6A1 TNPO3 EFNA5 TANC2 UBE3C MAP1B TTC28 ATAD5 HDAC4
BRCA2 KIF13A KHDRBS1 BRCA1 HSPA4 VMP1 GPATCH8 NFATC2IP CACNA1D FAF1 ARHGAP26 CCDC14 PBX1 RFWD3 RNF149 SQSTM1 HM13 RHEB CUEDC1 CKAP5 EML4 ZFAND3 IBTK SND1 CSNK2A2
FBXO11 MROH1 TCOF1 SLC20A2 FTL HSPD1 ZNF146 GPCPD1 CHD1 HSP90B1 TMOD3 DPP8 MAP4 RAB10 BBX MKI67 SCMH1 CTNNB1 FANCC CD44 HJURP ANKIB1 DNAJC1 CDK17 THSD7A
PLCB4 FYCO1 ANP32B MACROD2 CDC42BPA RAB33B AKAP13 KPNB1 APP PRPF8 FTH1 RAD51B FOXP1 SLC39A14 TOPBP1 SSH2 ASPM TBL1X PACSIN2 CPNE8 NPLOC4 GSR ZC3H14 TPX2 SRBD1
WAC FAM13B CENPP CFLAR EIF5B ATXN2 COA1 DIAPH3 UBR4 GTF2IRD1 EXT1 USP8 CEP112 ACTR3 CARHSP1 FANCA SINHCAF CEP128 ITCH LSM14A BCAS3 CLIP1 PCED1B AHCTF1 NUSAP1
ARID4B ARHGEF28 TNPO1 NUDC DYNC1H1 NCOA1 NLN MYO19 SMC4 NAP1L1 MAVS PAPSS2 AKR1C2 MAP3K20 EHBP1 TUBA1C UBA2 GLG1 PRRC2C KDELR1 ETNK1 ADAM17 EIF4G3 C2CD5 XPO1
CDC27 IQCB1 FN1 POLA1 DIAPH2 KIF11 KIAA0319 WDPCP IGF2BP3 VASP HNRNPL CEP350 VGLL4 POU2F1 SLC2A3 LGALS12 PRC1 TMTC2 GLIS3 RHPN2 PACS1 SERPINA2 ARHGAP11A SIN3A CNNM2
SPAG9 GNE ZNF367 MCM4 PARD3 ROBO1 PSD3 HNRNPUL1 NUBPL SVIL PDE8A NPEPPS NF1 HNRNPU RPS8 FOSL1 CRIM1 HLTF YAP1 LUZP1 STK24 RBM6 PTGR1 PLEKHA5 FBXO17
PTK2 DHDDS DGKH ERMP1 FGG SMARCA4 BPTF BICC1 FNDC3B GOLGB1 NBEA NOP58 MICAL3 CEP89 ERC1 DLG5 USP36 MTHFD1L ARHGAP11B NUFIP2 REPS1 VPS13A CENPE SLMAP RBM39
CSGALNACT1 TUBD1 PCGF5 PDZD8 GPHN PITPNA HDAC8 INTS7 CBX5 TRIM28 TUBGCP5 JPT1 NEMF PRKD2 ST6GAL2 KIF14 DTNB DBF4B CCT7 GNPDA1 SIPA1L1 ENOSF1 GPBP1 GRB2 FAM193A
TJP1 TFDP2 FBXW8 RPH3AL DNAJC3 QSER1 PHC3 PARD3B NUP160 PPARG MAPKAP1 RNF19A SH3D19 NFIB AP2A2 TUBA1B CEP83 FRAS1 RBL1 DCAF1 WWP2 UNK CENPF KMT2D PCYOX1
PDE4B DUSP16 GGA2 DDX56 NIN WDR62 TRIM37 PLS3 PDE4D CDC42SE2 SLC4A7 SERBP1 TPT1 NUP107 TCF12 LIN52 MOB1A UBE2B CIP2A PPP6R3 NPM1 CELF1 PDE10A SLA2 HACD3
DSCAM KNTC1 SFXN1 ZNF652 GEN1 PUM2 NAA25 DENND5B CCAR1 CDKAL1 USP3 SLC22A3 CCNT1 ELL2 KCMF1 EIF3H ZFR UACA SLC3A2 GMPS SNTB2 YWHAG SEC11A RBPMS RALGAPA2
EXOC6 CHD7 BMPR1B PEAK1 SEPTIN6 TAF15 EEF1D BRIP1 CNTNAP3B ABCD3 AGAP1 CTCF TTL ZMIZ1 HSP90AA1 ASPH RPS23 SPATS2 CDCA2 WNK1 WWOX ST3GAL3 NEBL TRAPPC9 SNRPD2

Gene set: A549 KW-2449 1ΜM 24H
